Organism: Homo sapiens
Source: Enrichr library LINCS L1000 Chem Pert
Set type: genes differentially expressed after treatment with a drug or compound
Resource: https://clue.io/

Up-regulated or higher (32):
GPNMB, PDZD2, GLUL, CX3CR1, TNFSF10, THBS4, SULF1, ACKR3, COL10A1, PRUNE2, PTPRO, VSIG4, EPS8, ST6GALNAC2, CLEC2B, SPATA20, SCG5, CD163, ANKRD10, DKK3, HSPA6, BGN, TRIM22, TLR4, HLA-DPA1,
TFPI2, IGFBP7, HMOX1, MAFB, SPARC, CYBB, VCAN

Down-regulated or lower (16):
- AKR7A2 (aldo-keto reductase family 7 member A2)
- AMD1 (adenosylmethionine decarboxylase 1)
- AQP3 (aquaporin 3 (Gill blood group))
- ATP1B3 (ATPase Na+/K+ transporting subunit beta 3)
- CALR (calreticulin)
- EFEMP1 (EGF-like fibulin extracellular matrix protein 1)
- FKBP14 (FKBP prolyl isomerase 14)
- KNG1 (kininogen 1)
- MELK (maternal embryonic leucine zipper kinase)
- MICALL1 (MICAL like 1)
- NT5DC2 (5'-nucleotidase domain containing 2)
- PLCB1 (phospholipase C beta 1)
- POLE2 (DNA polymerase epsilon 2, accessory subunit)
- PYCR1 (pyrroline-5-carboxylate reductase 1)
- TSPAN8 (tetraspanin 8)
- TUBA4A (tubulin alpha 4a)

Gene list: LJP006 MCF7 24H-PI-103-1.11
